# levocabastine-2948

Organism: Homo sapiens
Source: Harmonizome dataset CMAP Signatures of Differentially Expressed Genes for Small Molecules
Set type: small molecule perturbation
Association: gene-small molecule associations by differential expression of gene following small molecule perturbation
Measurement: gene expression by microarray

Increased expression (98):
- TRMT61A (tRNA methyltransferase 61A)
- SLC17A7 (solute carrier family 17 member 7)
- C3orf52 (chromosome 3 open reading frame 52)
- FAABTP (fatty acid amide binding transmembrane protein)
- SGSM3 (small G protein signaling modulator 3)
- HYAL2 (hyaluronidase 2)
- ZNF219 (zinc finger protein 219)
- SNCA (synuclein alpha)
- B4GALT4 (beta-1,4-galactosyltransferase 4)
- CACNB3 (calcium voltage-gated channel auxiliary subunit beta 3)
- HNMT (histamine N-methyltransferase)
- MEAK7 (MTOR associated protein MEAK7)
- AP5S1 (adaptor related protein complex 5 subunit sigma 1)
- PODNL1 (podocan like 1)
- RAD51B (RAD51 paralog B)
- PLCB2 (phospholipase C beta 2)
- SLAMF7 (SLAM family member 7)
- NBR2 (neighbor of BRCA1 lncRNA 2)
- COPZ2 (coat protein complex I subunit zeta 2)
- APOC1 (apolipoprotein C1)
- PIAS2 (protein inhibitor of activated STAT 2)
- EXD3 (exonuclease 3'-5' domain containing 3)
- FBXL18 (F-box and leucine rich repeat protein 18)
- LEFTY2 (left-right determination factor 2)
- ATOSB (atos homolog B)
- INPP5J (inositol polyphosphate-5-phosphatase J)
- RASGRP2 (RAS guanyl releasing protein 2)
- TFEB (transcription factor EB)
- PPP2R5B (protein phosphatase 2 regulatory subunit B'beta)
- CREM (cAMP responsive element modulator)
- ABCC6 (ATP binding cassette subfamily C member 6)
- RASAL2 (RAS protein activator like 2)
- TRADD (TNFRSF1A associated via death domain)
- FCMR (Fc mu receptor)
- IMPG2 (interphotoreceptor matrix proteoglycan 2)
- AGAP2 (ArfGAP with GTPase domain, ankyrin repeat and PH domain 2)
- ENTPD1 (ectonucleoside triphosphate diphosphohydrolase 1)
- PDLIM2 (PDZ and LIM domain 2)
- RAB11FIP5 (RAB11 family interacting protein 5)
- GABARAPL1 (GABA type A receptor associated protein like 1)
- SV2C (synaptic vesicle glycoprotein 2C)
- HLA-DQB2 (major histocompatibility complex, class II, DQ beta 2)
- MTCL1 (microtubule crosslinking factor 1)
- EYA3 (EYA transcriptional coactivator and phosphatase 3)
- DMRT1 (doublesex and mab-3 related transcription factor 1)
- UGCG (UDP-glucose ceramide glucosyltransferase)
- SCARB2 (scavenger receptor class B member 2)
- ANKH (ANKH inorganic pyrophosphate transport regulator)
- MR1 (major histocompatibility complex, class I-related)
- RPS6KA4 (ribosomal protein S6 kinase A4)
- ST6GALNAC2 (ST6 N-acetylgalactosaminide alpha-2,6-sialyltransferase 2)
- ZNF609 (zinc finger protein 609)
- GIT1 (GIT ArfGAP 1)
- BEST1 (bestrophin 1)
- FCAR (Fc alpha receptor)
- EMP1 (epithelial membrane protein 1)
- DEFB1 (defensin beta 1)
- NPHP1 (nephrocystin 1)
- PODXL2 (podocalyxin like 2)
- HOXA5 (homeobox A5)
- C3orf18 (chromosome 3 open reading frame 18)
- ITGB1 (integrin subunit beta 1)
- SPINK5 (serine peptidase inhibitor Kazal type 5)
- ABL2 (ABL proto-oncogene 2, non-receptor tyrosine kinase)
- MYOZ3 (myozenin 3)
- EED (embryonic ectoderm development)
- PLCD1 (phospholipase C delta 1)
- CNPY4 (canopy FGF signaling regulator 4)
- DVL1 (dishevelled segment polarity protein 1)
- KLHL28 (kelch like family member 28)
- ADTRP (androgen dependent TFPI regulating protein)
- PEX3 (peroxisomal biogenesis factor 3)
- DCAF15 (DDB1 and CUL4 associated factor 15)
- PDLIM5 (PDZ and LIM domain 5)
- FER (FER tyrosine kinase)
- MCM3AP (minichromosome maintenance complex component 3 associated protein)
- TIGD6 (tigger transposable element derived 6)
- EHD1 (EH domain containing 1)
- HDLBP (high density lipoprotein binding protein)
- RTEL1 (regulator of telomere elongation helicase 1)
- PARP12 (poly(ADP-ribose) polymerase family member 12)
- CLCN4 (Cl-/H+ antiporter 4)
- EXOC7 (exocyst complex component 7)
- BEGAIN (brain enriched guanylate kinase associated)
- METRN (meteorin, glial cell differentiation regulator)
- SEC61A2 (SEC61 translocon subunit alpha 2)
- MAP3K7CL (MAP3K7 C-terminal like)
- GFOD2 (Gfo/Idh/MocA-like oxidoreductase domain containing 2)
- BTN3A1 (butyrophilin subfamily 3 member A1)
- PYGB (glycogen phosphorylase B)
- PTEN (phosphatase and tensin homolog)
- EFNA3 (ephrin A3)
- KRT81 (keratin 81)
- GM2A (ganglioside GM2 activator)
- ING2 (inhibitor of growth family member 2)
- UCN (urocortin)
- TAS2R1 (taste 2 receptor member 1)
- CEP41 (centrosomal protein 41)

Decreased expression (98):
- ACAD10 (acyl-CoA dehydrogenase family member 10)
- AIM2 (absent in melanoma 2)
- ANKRD13C-DT (ANKRD13C divergent transcript)
- ANKRD40 (ankyrin repeat domain 40)
- ARMC7 (armadillo repeat containing 7)
- ATP6V0E2 (ATPase H+ transporting V0 subunit e2)
- BAG4 (BAG cochaperone 4)
- BMI1 (BMI1 proto-oncogene, polycomb ring finger)
- BRPF1 (bromodomain and PHD finger containing 1)
- CDK3 (cyclin dependent kinase 3)
- CDKL3 (cyclin dependent kinase like 3)
- CDKN2D (cyclin dependent kinase inhibitor 2D)
- CHAC1 (ChaC glutathione specific gamma-glutamylcyclotransferase 1)
- CHRNA5 (cholinergic receptor nicotinic alpha 5 subunit)
- CLGN (calmegin)
- CMTR1 (cap methyltransferase 1)
- COQ6 (coenzyme Q6, monooxygenase)
- CORO7 (coronin 7)
- DDX60 (DExD/H-box helicase 60)
- DNAJC1 (DnaJ heat shock protein family (Hsp40) member C1)
- DNMBP (dynamin binding protein)
- DOLK (dolichol kinase)
- DSE (dermatan sulfate epimerase)
- DYNC2H1 (dynein cytoplasmic 2 heavy chain 1)
- DYRK3 (dual specificity tyrosine phosphorylation regulated kinase 3)
- ERAL1 (Era like 12S mitochondrial rRNA chaperone 1)
- FBXW7 (F-box and WD repeat domain containing 7)
- FGL2 (fibrinogen like 2)
- FHL3 (four and a half LIM domains 3)
- FMO4 (flavin containing dimethylaniline monoxygenase 4)
- GEM (GTP binding protein overexpressed in skeletal muscle)
- GNA12 (G protein subunit alpha 12)
- GPATCH2 (G-patch domain containing 2)
- GPR27 (G protein-coupled receptor 27)
- GSTM2 (glutathione S-transferase mu 2)
- GTF2F2 (general transcription factor IIF subunit 2)
- H2AC14 (H2A clustered histone 14)
- H2BC11 (H2B clustered histone 11)
- HMCES (5-hydroxymethylcytosine binding, ES cell specific)
- HP (haptoglobin)
- HSPA1L (heat shock protein family A (Hsp70) member 1 like)
- IFI6 (interferon alpha inducible protein 6)
- IP6K1 (inositol hexakisphosphate kinase 1)
- IRF2 (interferon regulatory factor 2)
- IRF9 (interferon regulatory factor 9)
- ISOC2 (isochorismatase domain containing 2)
- JUNB (JunB proto-oncogene, AP-1 transcription factor subunit)
- KCNK5 (potassium two pore domain channel subfamily K member 5)
- KDM7A (lysine demethylase 7A)
- KIF13B (kinesin family member 13B)
- KPTN (kaptin, actin binding protein)
- LINS1 (lines homolog 1)
- LMNB2 (lamin B2)
- LZTR1 (leucine zipper like post translational regulator 1)
- MKNK2 (MAPK interacting serine/threonine kinase 2)
- MMP2 (matrix metallopeptidase 2)
- MRM1 (mitochondrial rRNA methyltransferase 1)
- MRPL44 (mitochondrial ribosomal protein L44)
- MTHFD2L (methylenetetrahydrofolate dehydrogenase (NADP+ dependent) 2 like)
- MVD (mevalonate diphosphate decarboxylase)
- MX2 (MX dynamin like GTPase 2)
- MYBL1 (MYB proto-oncogene like 1)
- NABP2 (nucleic acid binding protein 2)
- NDST2 (N-deacetylase and N-sulfotransferase 2)
- NPIPB3 (nuclear pore complex interacting protein family member B3)
- NUBPL (NUBP iron-sulfur cluster assembly factor, mitochondrial)
- PECR (peroxisomal trans-2-enoyl-CoA reductase)
- PGM1 (phosphoglucomutase 1)
- PHACTR1 (phosphatase and actin regulator 1)
- PLEKHO1 (pleckstrin homology domain containing O1)
- PNPLA6 (patatin like domain 6, lysophospholipase)
- POM121 (POM121 transmembrane nucleoporin)
- POMZP3 (POM121 and ZP3 fusion)
- PPM1H (protein phosphatase, Mg2+/Mn2+ dependent 1H)
- RAB33B (RAB33B, member RAS oncogene family)
- RIPK1 (receptor interacting serine/threonine kinase 1)
- RNF113A (ring finger protein 113A)
- RNF122 (ring finger protein 122)
- RPUSD2 (RNA pseudouridine synthase domain containing 2)
- RUSC2 (RUN and SH3 domain containing 2)
- SCAMP4 (secretory carrier membrane protein 4)
- SCD5 (stearoyl-CoA desaturase 5)
- STBD1 (starch binding domain 1)
- STX17 (syntaxin 17)
- SYNC (syncoilin, intermediate filament protein)
- THAP12 (THAP domain containing 12)
- THEM6 (thioesterase superfamily member 6)
- TTC33 (tetratricopeptide repeat domain 33)
- VASP (vasodilator stimulated phosphoprotein)
- WDR33 (WD repeat domain 33)
- WDR44 (WD repeat domain 44)
- XPC (XPC complex subunit, DNA damage recognition and repair factor)
- ZNF304 (zinc finger protein 304)
- ZNF37BP (zinc finger protein 37B, pseudogene)
- ZNF408 (zinc finger protein 408)
- ZNF480 (zinc finger protein 480)
- ZNF552 (zinc finger protein 552)
- ZNF574 (zinc finger protein 574)
